Gene list: Markers Present In Ndnf Cxcl14 GABAergic Neurons PMID26727548
Species: Homo sapiens
Database: Enrichr library HDSigDB Human 2021
Study: PMID:26727548
Set type: gene signatures collected for Huntington's disease research
Resource: https://www.hdinhd.org/

Genes (10):
EGLN3, PDE1A, PCDH18, CD34, KRT12, RGS12, RELN, THSD7B, TEX47, NDST4
